Down-regulated Genes In ESC Vs iPSCs GSE85347
Homo sapiens, Enrichr library HDSigDB Human 2021

Study: GSE85347
Set type: gene signatures collected for Huntington's disease research
Resource: https://www.hdinhd.org/

Genes (595):
AAK1, ABCF2, ABCF2-H2BK1, ACSF3, ADAM19, ADAMTS1, ADAMTS17, ADARB1, ADGRA2, ADRB2, AEBP1, AFAP1L2, AGAP1, AGBL4, AHNAK, AKAP5, AKR1B10, AKR1B15, ALKAL2, ALOX5AP, ALX1, ANKLE1, ANKRD2, ANKRD33B, ANKRD39,
ANKRD54, ANO10, ANTXR2, ANXA2, ANXA2P2, ANXA3, ANXA6, APBA1, APELA, AQP3, ARHGAP23, ARRDC4, ASXL1, ATF7IP2, ATP1B1, ATP6V0E1, AXL, B2M, BAG2, BAIAP2, BBS5, BCAR1, BCL2, BRI3BP, BSND,
BST1, BZW1, C1S, C2CD3, C2CD4B, CA2, CA8, CAB39L, CADM1, CALCR, CALD1, CALHM4, CALHM6, CAMK2D, CAPN15, CASQ1, CAT, CAV1, CAV2, CCDC126, CCDC192, CCDC47, CCN4, CCND1, CCND2,
CD151, CD248, CD34, CD69, CD70, CD8A, CD8B, CD8B2, CDC42EP1, CDH11, CDH15, CDH18, CDIP1, CDK8, CDX2, CELF4, CEPT1, CHIC2, CITED1, CMTM7, CNOT12, COL12A1, COL18A1, COL8A1, COL9A3,
COLGALT1, COMMD2, COX7A1, CPEB4, CPNE8, CR1, CR1L, CRHBP, CSF1, CSPG5, CST6, CTAGE1, CTAGE15, CTAGE4, CTAGE6, CTAGE8, CTAGE9, CTBP1, CTRL, CTSC, CUEDC1, CUX2, CXCL14, CYBRD1, CYP1B1,
DAB2, DACT1, DACT2, DBX1, DDR2, DENND3, DHRS4, DHRS4L1, DHRS4L2, DIAPH3, DIO2, DIO3, DLK2, DLX2, DNAJC21, DNAJC3, DNER, DNM3, DTNA, DTX4, DUSP26, DUSP7, EBF1, EDN1, EDN2,
EEA1, EFR3B, EGLN3, EHBP1L1, EIF4E2, ELOB, EMC1, EMG1, EMILIN2, EMP3, EMX2, ENC1, EPAS1, EPB41L3, ERLIN2, ERRFI1, EXT1, EZR, FABP5, FABP5P3, FADS3, FAM168B, FAM241A, FAM43A, FAM89A,
FBLN5, FBXO4, FCHO2, FEZF1, FGF2, FGFR3, FJX1, FKBP11, FLNC, FMOD, FOXG1, FOXN2, FOXO4, FRMD4A, FUT4, GADD45A, GATA3, GC, GCNT4, GDNF, GDPD5, GEMIN5, GEMIN6, GGACT, GGT7,
GHRL, GJB3, GJC1, GLUL, GNG11, GNS, GP1BB, GPATCH4, GPR39, GPR6, GPRC5A, GRHL3, GRINA, GUCA1B, H2AC4, H2AC8, HAND1, HAPLN1, HBA1, HBA2, HBEGF, HCST, HEATR5A, HK1, HNF4G,
HOXA2, HOXA5, HPDL, HSPB2, IDH3B, IFFO2, IFITM1, IFITM2, IFITM3, IFRD1, IGF2, IGFBP6, IL4R, IL6, IL6R, IL6ST, IQSEC2, IRX5, ITGA1, IVD, JAML, JDP2, JOSD1, KANK1, KATNA1,
KCNC3, KCNE1, KCNE3, KCNQ2, KCNV1, KCTD12, KIFC3, KITLG, KLKB1, KMT5A, KRT83, LAD1, LAMA3, LEFTY2, LGALS1, LHX4, LIMCH1, LIPI, LIX1L, LPAR3, LPL, LRFN5, LRP10, LRP2, LRP5,
LRRFIP1, LRRFIP2, LRRTM1, LTF, LY6E, LYN, LYRM4, LYSMD4, MAEL, MAGED2, MAGI1, MAMDC2, MAP1LC3A, MAP2, MARCHF11, MAT2A, MBNL1, MBNL2, ME1, MECOM, MECP2, MEIS1, MEMO1, MGAT4C, MIA2,
MIGA1, MIR100HG, MLLT10, MME, MOB3C, MORN3, MPDU1, MRGPRF, MRPL2, MRPL30, MRPL46, MSANTD3, MSMP, MTARC1, MYADM, MYH2, MYL10, MYLK2, MYOCD, MYOF, NAALADL1, NABP1, NANOS1, NCEH1, NDEL1,
NEBL, NEDD9, NEK6, NFIB, NFIX, NFKB2, NFKBIB, NID2, NIFK, NOCT, NOL4, NOP16, NPHP1, NPPC, NPW, NQO1, NQO2, NR1D1, NR2F2, NR5A2, NRCAM, NRK, NRP1, NT5C2, NTNG1,
NTSR2, NUAK1, NUTM1, OGDH, OLFM1, OR52N2, OSBPL8, OSGIN1, OSMR, OTULINL, PADI1, PADI2, PALM2AKAP2, PARP8, PARPBP, PCBP4, PCDH19, PCDH9, PCDHA4, PCOLCE, PCSK9, PDCD1LG2, PDE4D, PDE4DIP, PDE6G,
PDGFA, PDGFRA, PDHB, PDLIM2, PDLIM5, PDP1, PDZK1IP1, PEA15, PET117, PGAM2, PGS1, PIGH, PIPOX, PKIB, PKP2, PLAA, PLAUR, PLK2, PLK3, PLP2, PLRG1, PLXND1, PMP22, POLR1E, PPP1R17,
PPP3R1, PRDM13, PRKCQ, PROS1, PROSER2, PRR3, PRRG4, PSAT1, PTGR1, PTPN14, PTX3, PVT1, RAB11FIP1, RAB17, RAB20, RAB34, RABGAP1L, RAC2, RAD51C, RAI1, RANGAP1, RAP1A, RAPGEF3, RARB, RASA4,
RASA4B, RASIP1, RASL11A, RBM20, RBM3, RCL1, RCN3, RELA, RER1, RERG, RFC3, RFK, RFTN1, RFX1, RGS5, RHOC, RHOJ, RIT2, RNASET2, RNF19B, RPS3A, RPS6KA2, RPS6KA4, RUBCNL, RUNX1,
RUNX1T1, RUNX2, S100A3, S100A4, S100A6, S100Z, SAMD4A, SAMD7, SBSPON, SDC2, SEC22B, SELENOI, SEMA7A, SEPTIN5, SERINC5, SERPINE2, SFXN5, SGO1, SH3PXD2A, SHB, SHISA9, SHISAL2A, SHOX2, SLC17A5, SLC22A2,
SLC22A4, SLC30A10, SLC35A3, SLC39A8, SLC3A2, SLC7A5, SLC7A7, SLC7A8, SLCO1B1, SLCO1B3, SLCO1B7, SLCO4A1, SLMAP, SMG1, SMOX, SNORD33, SNX12, SNX30, SOCS1, SOD2, SOX15, SOX3, SP140, SP140L, SRGAP2,
SST, SSUH2, ST3GAL1, STAC, STAMBPL1, STK11IP, STMN4, STOM, STON1, STON1-GTF2A1L, STPG1, SULT1A1, SULT1A2, SULT1A3, SULT1A4, SUSD1, SUSD6, TAFA2, TAGLN2, TBX3, TCL1A, TCL1B, TDRD1, TDRD7, TEAD4,
TEK, TENM2, TENT5A, TEX14, TEX30, THG1L, TIMP3, TIMP4, TJP2, TLCD3A, TLN1, TM4SF1, TMED5, TMEM14B, TMEM14C, TMEM14DP, TMEM14EP, TMEM201, TMEM229A, TMEM234, TMEM91, TNFAIP2, TNFAIP6, TNFRSF10A, TNFRSF10B,
TNFRSF10C, TNFRSF10D, TNFRSF11B, TNFRSF8, TNIK, TNNC1, TNNI2, TNNT2, TNRC18, TNS2, TOX2, TPCN2, TPM1, TRPM4, TTC39C, TTLL11, TTLL7, TUBA4A, TWIST1, UBA52, UBAP2L, URAHP, VIM, VMA21, VPS37A,
VSNL1, VSX2, VWA3B, VWA8, VWCE, WDR25, WFDC21P, WLS, WNT11, WNT2B, WNT3A, WWTR1, YIF1B, ZBTB20, ZCCHC7, ZEB1, ZEB2, ZMYM5, ZNF667, ZSWIM8
